# Microglia (Type 1) Activation Gene Module From Cerebral Cortex PMID18849986

Organism: Mus musculus
Source: Enrichr library HDSigDB Mouse 2021
Set type: gene signatures collected for Huntington's disease research
Resource: https://www.hdinhd.org/

Genes (24):
Hcls1, Kctd12, Samsn1, Cybb, Arhgdib, Irf8, Ncoa1, Ptprc, Tyrobp, Hs3st1, Sinhcaf, Sh3glb1, Ier3, C1qa, C3, Ucp2, Gimap3, Cd53, Cd74, Itgb2l, Sla, Itgam, Laptm5, Csf1r

Study: PMID:18849986
